Organism: Homo sapiens
Source: Harmonizome dataset Carcinogenome Chemical Perturbation Carcinogenicity Signatures
Set type: small molecule perturbation
Association: gene-small molecule perturbation associations by differential expression of gene following small molecule perturbation
Measurement: gene expression by L1000 assay

Increased expression (59):
MLLT11, UBQLN2, NUDT9, H2BC12, GATA3, CLPX, ZW10, ATP11B, NOTCH1, GRWD1, RFNG, CYCS, MAPKAPK5, P4HTM, NR1H2, TESK1, ZNF589, FOSL1, RRS1, ABHD6, TIMP2, NFATC4, H2BC21, NMU, STIMATE,
NR3C1, PSMB6, GADD45A, DYRK3, RAB21, THAP11, SMIM40, BAX, PRKCD, NPDC1, CEP57, DRAP1, PLK1, EBNA1BP2, PPP2R5E, CCDC51, GDPD2, CHN1, CDC20, SETD1A, TERF2IP, SLC28A2, CCDC57, UBE2L6, NFU1,
FAM234B, FAM53C, ELAC2, PELI1, CDKN1B, AGO1, FJX1, PTDSS1, CCP110

Decreased expression (74):
- ADI1 (acireductone dioxygenase 1)
- MELK (maternal embryonic leucine zipper kinase)
- CDK1 (cyclin dependent kinase 1)
- UBE2C (ubiquitin conjugating enzyme E2 C)
- PLEKHJ1 (pleckstrin homology domain containing J1)
- TOP2A (DNA topoisomerase II alpha)
- HMGA2 (high mobility group AT-hook 2)
- TRIB3 (tribbles pseudokinase 3)
- UGDH (UDP-glucose 6-dehydrogenase)
- CNDP2 (carnosine dipeptidase 2)
- HERPUD1 (homocysteine inducible ER protein with ubiquitin like domain 1)
- PGM1 (phosphoglucomutase 1)
- TSEN2 (tRNA splicing endonuclease subunit 2)
- CRELD2 (CRELD disulfide isomerase 2)
- RFC2 (replication factor C subunit 2)
- ISOC1 (isochorismatase domain containing 1)
- RPS4Y1 (ribosomal protein S4 Y-linked 1)
- PCNA (proliferating cell nuclear antigen)
- ST6GALNAC2 (ST6 N-acetylgalactosaminide alpha-2,6-sialyltransferase 2)
- FIS1 (fission, mitochondrial 1)
- TCTN1 (tectonic family member 1)
- NISCH (nischarin)
- DERA (deoxyribose-phosphate aldolase)
- HMGCS1 (3-hydroxy-3-methylglutaryl-CoA synthase 1)
- VAT1 (vesicle amine transport 1)
- RGS2 (regulator of G protein signaling 2)
- TMED10 (transmembrane p24 trafficking protein 10)
- STAT1 (signal transducer and activator of transcription 1)
- USP6NL (USP6 N-terminal like)
- TOPBP1 (DNA topoisomerase II binding protein 1)
- BNIP3 (BCL2 interacting protein 3)
- SLC7A5 (solute carrier family 7 member 5)
- FGFR4 (fibroblast growth factor receptor 4)
- PSMG1 (proteasome assembly chaperone 1)
- GNAS (GNAS complex locus)
- NFIL3 (nuclear factor, interleukin 3 regulated)
- ALDOC (aldolase, fructose-bisphosphate C)
- DDIT4 (DNA damage inducible transcript 4)
- P4HA2 (prolyl 4-hydroxylase subunit alpha 2)
- ICAM3 (intercellular adhesion molecule 3)
- SLC35F2 (solute carrier family 35 member F2)
- WASHC4 (WASH complex subunit 4)
- USP1 (ubiquitin specific peptidase 1)
- NNT (nicotinamide nucleotide transhydrogenase)
- EAPP (E2F associated phosphoprotein)
- NAGK (N-acetylglucosamine kinase)
- GALE (UDP-galactose-4-epimerase)
- UBE3C (ubiquitin protein ligase E3C)
- MAPK13 (mitogen-activated protein kinase 13)
- AMDHD2 (amidohydrolase domain containing 2)
- AKR7A2 (aldo-keto reductase family 7 member A2)
- PDS5A (PDS5 cohesin associated factor A)
- TMEM97 (transmembrane protein 97)
- BDH1 (3-hydroxybutyrate dehydrogenase 1)
- NRIP1 (nuclear receptor interacting protein 1)
- CHEK2 (checkpoint kinase 2)
- HEATR1 (HEAT repeat containing 1)
- LOC124907782 (dual specificity protein phosphatase 22)
- AKAP11 (A-kinase anchoring protein 11)
- BEAN1 (brain expressed associated with NEDD4 1)
- PCK2 (phosphoenolpyruvate carboxykinase 2, mitochondrial)
- CDK4 (cyclin dependent kinase 4)
- PECR (peroxisomal trans-2-enoyl-CoA reductase)
- ABCB6 (ATP binding cassette subfamily B member 6 (LAN blood group))
- FBXL12 (F-box and leucine rich repeat protein 12)
- NFKBIA (NFKB inhibitor alpha)
- EIF4EBP1 (eukaryotic translation initiation factor 4E binding protein 1)
- PHF11 (PHD finger protein 11)
- CLTC (clathrin heavy chain)
- LPGAT1 (lysophosphatidylglycerol acyltransferase 1)
- G3BP1 (G3BP stress granule assembly factor 1)
- HMOX1 (heme oxygenase 1)
- IGF2BP2 (insulin like growth factor 2 mRNA binding protein 2)
- FBXO7 (F-box protein 7)

Gene list: CRCGN012_HEPG2_24H:M16
2,2',5,5'-tetrachlorobenzidine 5.0 um perturbation at 24 h in HEPG2 (Carcinogenome)
